Organism: Homo sapiens
Source: CM4AI KOLF21J CRISPRi Gene Perturbation Atlas, Harmonizome

Up-regulated genes (253):
ABCA13, ABCB1, ABRA, ABTB2, ACKR3, ADAMTSL2, ADAMTSL5, ADAP1, AKR7L, ALOX15B, AMPH, ANGPTL8, ANK2, APOA2, ARHGAP20, ASB5, ASCL2, ASPG, AWAT1, AZGP1, B9D2, BTBD19, BTNL9, C11orf96, C19orf38,
C1orf202, C1QL2, C2CD4C, C9orf152, CACNG2, CALHM4, CAPN11, CAPN14, CAPS, CASKIN1, CASQ1, CBX8, CCDC183, CCDC78, CCDC87, CCL25, CCR1, CD248, CD69, CDHR5, CDK2AP1, CEACAM16, CEBPA, CELA2B, CELF3,
CFAP119, CFAP126, CFDP1, CFP, CLDN14, CLEC4D, CLRN2, CNPY4, COX7A1, CPHXL2, CRH, CRYBA1, CSDC2, CTNNB1, CXCL16, DBH, DDX4, DECR2, DNAAF6, DNAJC1, DPPA3, DUSP8, DYNLT4, EPGN, ESPNL,
F13B, FAM229A, FAM81B, FAM89A, FBXO6, FGD4, FGF20, FMO2, FSCN3, FZD1, GABRR2, GATA2, GDF6, GHRH, GJB5, GLUD2, GNAT2, GNLY, GOLGA6C, GOLGA8H, GPR20, GPR21, GPRC5A, GPRC6A, GRAP2,
GRHL3, GRIP2, GRIPAP1, GSTM2, GYPE, H2BC10, HAPLN1, HEATR9, HJV, HKDC1, HSD11B1L, HTR3C, IFT70B, IL5, IL5RA, INAVA, INHBC, ISLR, KAT8, KCNJ12, KCNMB1, KCNV1, KHK, KIFC3, KLF5,
KLK2, LDHAL6A, LMX1B, LOC112694756, LONRF2, LPO, LRRC31, LY6G5C, LYL1, LYNX1, LYPD5, LYVE1, MAGED4, MAP6, MBOAT4, MDFIC2, MESP2, MPL, MYOT, NAPSA, NCDN, NES, NOTCH4, NOXO1, NPIPB8,
NRCAM, NSG1, NUTM1, NWD2, NXPH3, OLFM4, OSGIN1, OVOL1, PARP16, PASD1, PATE2, PCNT, PGAM4, PGM5, PHOSPHO1, PICK1, PIP4P1, PIP5K1B, PLEKHA6, PLEKHS1, POLR3K, POTEF, PPM1M, PRR35, PTGDS,
PVRIG, RAMP3, RASA4B, RBM24, RCHY1, RFX4, RGPD6, RHAG, RNF17, RPH3A, SCGB1A1, SCN4A, SDSL, SFTPB, SH3RF2, SLC12A1, SLC15A5, SLC17A6, SLC22A1, SLC25A33, SLC9C2, SMARCD2, SMKR1, SMTNL1, SNTB2,
SNTN, SORCS1, SOST, SOX21, SOX30, SPMIP9, ST18, STAR, STARD6, STRC, STRN, SUN3, SYCE3, TACSTD2, TAF1A, TCAP, TDRD9, TEX12, TEX52, TIMD4, TIMM10, TM4SF20, TM6SF1, TMCO4, TMEM139,
TMEM163, TMEM196, TMEM229B, TMEM79, TMIE, TMIGD2, TMPRSS11D, TMPRSS11F, TNN, TPTE, TRIM67, TSPAN8, TTLL9, TUBB, UGT1A8, USP50, VXN, ZBTB42, ZNF25, ZNF517, ZNF536, ZNF593OS, ZNF648, ZNF804B, ZNF83,
ZNF837, ZNHIT2, ZSCAN4

Silenced gene: SMG9
